# carteolol-4096

Organism: Homo sapiens
Source: Harmonizome dataset CMAP Signatures of Differentially Expressed Genes for Small Molecules
Set type: small molecule perturbation
Association: gene-small molecule associations by differential expression of gene following small molecule perturbation
Measurement: gene expression by microarray

Increased expression (100):
PLCD1 SPOCK3 TRGV5 MYF5 RHEB UCHL1 MICAL2 SRSF7 NRXN3 PHF3 CLTA GJD2 CCDC71 MGAT4C RPLP2 ABAT LRRFIP1 ELOA2 NPR1 TBXA2R CACNB1 ING4 BTG2 ADAM20 TRIM3
PAWR PPP1R16B ALDOB CSF1 GALR3 CACNA2D1 PPP2R2B FZR1 ADAP1 SLC4A1 MYL11 ONECUT1 POM121L2 COL14A1 CLCN4 CDKL2 PRKG2 BAAT PAX2 INPP4A HLA-DOB PTPRB FGF16 ZNF536 SYT12
SOX5 ADRA1A ZNF334 ITGB8 STAB1 SPRED2 ESRRG CDH5 C2CD2L RFX2 FCAR PDE11A PAX7 L3MBTL1 APOA1 EIF3F TAAR3P C1S SPICE1 COL1A2 ELK1 FAXDC2 CSF1R ST18 PDE12
EHD2 SULT2B1 RHOBTB3 CD300C NIPAL2 H2AC16 SAMD4A GPLD1 NUP214 ARMCX4 PCDHB3 AOC3 CCND2 KIF1C STOML1 BCAM GFER HPR PSORS1C2 KLK2 CLEC1A MNDA CDC14A BHMT2 SSX5

Decreased expression (98):
TRMT44 MYO1F OR7E156P HSF2BP GPRIN2 IL36RN LOC390998 MTNAP1 ARR3 NPPB FBRS DNAJB5 NOL10 HAMP INO80D GRTP1 KCNS1 BMP10 IL18R1 ATP1A3 CIDEC LMO2 HHAT ZNF778 PTPN7
SERPINI1 SPTBN2 TRAF2 WDR62 HERC3 SLC16A6 ETNK2 PLA2G1B MB ARPIN LRP4 PREX2 NOD1 GMPR PLEKHB1 SCN1B RAPSN ACSL5 BICC1 FKBP10 TRPV6 TSPAN2 DNM3 STEAP4 KIAA0513
PLEKHF1 NCS1 TBKBP1 CREB5 FURIN CHST8 LRRC2 EXD3 NTSR1 CNTNAP1 SYT17 CYB5R2 ARHGEF16 RIBC2 IFT140 FAABTP AXIN1 DPYS BTF3P11 EPHX2 SCGB2A1 ZNF549 CLDN1 MTCP1 GRM4
SMPD2 MRNIP PRSS22 PCDHGB5 C1R AKAP5 CDH7 ZNF268 HROB NPFFR1 USP5 HSPB6 ENTPD7 ZW10 CD82 STAB2 C3AR1 CLIC3 KANSL1L TRMT9B GDAP1 SLN NPDC1
